Organism: Homo sapiens
Source: Harmonizome dataset Carcinogenome Chemical Perturbation Carcinogenicity Signatures
Set type: small molecule perturbation
Association: gene-small molecule perturbation associations by differential expression of gene following small molecule perturbation
Measurement: gene expression by L1000 assay

Increased expression (829):
KIFBP, BZW2, PPP1R13B, SHB, CDPF1, FOS, PMM2, TUBB6, PMAIP1, ALAS1, BPHL, ST3GAL5, ATP11B, EDN1, CNPY3, UBE2L6, SMIM40, EGR1, CPSF4, SOCS2, PIK3CA, IFNAR1, PLA2G4A, FAIM, TENT4A,
SQOR, FUT1, TOMM34, PTK2, GADD45A, PTGS2, MSRA, RAB21, PLP2, RGS2, SH3BP5, DYRK3, PTPRK, PTK2B, CYCS, GHR, HSPA1B, MEF2C, ARL4C, BUB1B, IL1B, SUPV3L1, TFAP2A, BAMBI, P4HTM,
HSPA1A, HTRA1, CIAO3, GADD45B, CXCR4, ZNF440, TES, TIMM22, H2BC21, RIPK1, CYSLTR1, SPRYD7, MYBPH, BFSP1, UBQLN2, RAI14, CTSD, CAMSAP2, MMP1, RAC2, TBC1D22B, PRR15L, ZNF225, KPNA5, EN1,
KCNA1, SERPINB10, TGFB3, ZNF141, DCUN1D4, ID2, FZD1, ZNF362, GFOD1, DIPK1A, MRPL18, TERF2IP, BTG3, GATA3, ZNF155, IL37, PLA2G2F, MEAK7, TSC22D3, FEZF2, BIRC2, GJD3, PTPN14, STX4, GRB7,
FOSL1, NVL, PTPN1, BMP10, ZNF675, HABP2, HSPA6, BCO1, ZNF257, ICAM5, PRKX, STIMATE, SLC27A3, IPO13, RTL8A, CEBPD, PRKAG2, PRKG1, GJB5, PDE6H, R3HCC1L, HTR3B, RGS16, CBR1, ETV3,
NOTCH1, TERT, CTNND1, RPS6KA6, DRD1, ZFP36, CAPN1, PTPRF, ANO1, FGFR2, DEPP1, TAF13, CACNA1C, LRIT1, CAVIN1, TP53BP2, BSN, CCDC121, EXO5, PLEKHH3, PTMS, TBR1, INPP1, GJA9, CD200R1,
CLEC5A, ZNG1A, ARHGAP28, NUAK1, PRTN3, PRMT8, KIF26B, PEX11A, MYNN, ANXA1, MAP7, ZNF345, MMRN1, SDC1, ZNF749, PPP4R4, ARHGEF9, ARNT2, GCNT4, ZNF549, PPP2R5E, HOXD1, ZNF550, AJAP1, MSI1,
PRKCE, FKBP4, FRMPD4, ATG16L1, EXOC6B, MYCT1, ZSCAN9, ARID5B, MMRN2, LGALS12, SORCS3, IER5, SYNDIG1, TNFRSF11A, ZNF343, NEUROG2, SCN3B, KIAA0408, DGKB, ZNF10, PDE6C, S1PR5, NR3C1, B3GALT1, EXT1,
EPB41L4A, SEMA3D, ATP1B4, NTRK1, GPR63, POU1F1, AKT3, NNAT, EFNA2, RAB43, CCNE2, TEX10, FAM124B, PIGB, ZNF234, BAG3, ARMCX5-GPRASP2, UPK2, RFTN1, TRIM23, GLRA1, ZFPM2, PREX2, ZNF682, MLNR,
TUBAL3, AIPL1, DFFA, STAP2, BEST2, KMT2D, MED9, TAGLN2, NHLH2, MAPKAPK5, ERC2, B3GALT2, SSX1, POU4F3, NR1H2, MBTD1, FOXC2, NCS1, PURG, SPSB1, KITLG, UBE2A, ZXDB, SMAD3, TEF,
ZNF780B, CRX, ASIC3, CABP2, FCN2, OCM2, SCHIP1, OR2C1, RUSC2, ANO2, H2BC12, JPH3, TAS2R9, USH2A, CCNA1, CFLAR, RIPPLY2-CYB5R4, COL4A6, DOC2A, MYOF, ARC, ZNF407, MOB3B, FBXW11, ZNF254,
GPR87, SLC19A3, FBXO28, CAPN11, POU6F2, SLC30A4, IFNA5, FLT4, RAB8B, MBNL2, THAP9, EMC10, CCDC144A, ELOA2, GLRA3, IL2, ZNF391, SLC38A2, MMP27, GPR85, ZNF221, GRM7, RAD51B, TACR3, RNF17,
TAF4B, PAPOLB, IL18R1, HSPA1L, CHRM2, ZNF423, CNOT3, PRKCQ, NPHP1, CNKSR2, NDUFAF5, NKRF, AP4E1, PAPOLG, MYEF2, RIPK4, KIR3DL1, ENTREP2, AANAT, CLDN14, OR11A1, CRYGA, KRT32, NOX3, TNFSF18,
TRPC6, SYNPO, ADAMTS20, PPM1E, RASAL2, GIPR, SCARF1, SPATA1, DDX47, SIX3, NTN1, MAP3K13, OR2B6, CEP41, CACNG3, CAV1, ADAM2, ST8SIA3, TRAPPC10, KCNB2, H4C7, GRIN2A, SPOCK3, CHD6, ZNF331,
SOX14, GPR25, FAABTP, RFPL1, NME8, BTBD8, MMAB, TRIM49B, ZNF235, ACOXL, SLC2A5, CAMK4, OLR1, MMP25, OR3A1, BRSK2, DSTYK, TAS2R3, KRTAP9-9, PTPN22, GNA13, DNTTIP2, TMEM156, MAGIX, N4BP3,
ZFP69B, NR4A3, MGAM2, CDK19, KRTAP2-3, PPIL6, PSORS1C1, OTULINL, RAD21L1, SYNJ1, HSPH1, KNTC1, SPRED2, MSR1, COL8A2, PKD2L2, ALKBH1, TP73, ELK4, SCN2A, ARMCX4, GTPBP10, KCNV2, SLC24A4, PDE12,
PPP2R3A, BTC, ZNF81, LIMA1, ADRA1A, PRKCH, MTMR7, NGRN, NMBR, MCHR1, TSKS, ADAM30, ZNF442, TFPI2, SIRT4, HGSNAT, CXCL2, ZNF227, FGF18, GRM5, RTN4, OR1E1, SENP7, CSRNP2, GABRR1,
TEX13A, PRKN, HTATSF1, LAMB4, IFNA2, SCRN3, ZNF132, PCDHGA9, NOL3, OR3A2, ZNF674, CAB39, AGBL3, GPC1, MAGEC3, NACAD, CAMK1D, GK2, FAM246A, PPWD1, KIF24, CPLANE1, SNX7, MROH9, OR2W1,
TAS2R10, LRAT, DNAJA3, TAS2R8, PLSCR2, ICOS, CAMTA1, MC3R, DNAJB4, GPATCH2L, TSPAN12, RTN2, PCDH11X, EFNA5, CCL2, PPARG, HERC4, DENND1B, WRNIP1, ZNF471, PACC1, LCOR, TNP2, ZNF585B, CNTN5,
VCPIP1, MNX1, NRDE2, LINC02854, HIC1, MMP13, ZKSCAN3, SCN3A, DAZL, FERRY3, SLC2A4, ST8SIA2, DDX19B, CNTNAP3B, AKAP5, GNAO1, CSNK1G1, RBM34, DUSP21, CDK7, ST18, KERA, OR2B2, HRH4, MAPK8,
NT5E, ANP32D, VHL, DNAJC28, HCRTR1, MAGEB3, NPVF, TEX12, GNAT2, PCDHGC3, TRPC5, KRT12, MID2, NOL10, ADCY10, ATP8B3, PTTG2, HOXD3, ANKRD12, MLLT1, MORC1, ZNF80, RAPGEF5, GJA5, ADAM21,
SNX13, RPS6KA5, ZBTB6, CALCR, RAB33A, TESK1, NPDC1, PLPPR4, MMP24, ZNF492, WNT3, GBX2, IMPG1, CDC42EP1, CLPX, HTR2C, ZBTB7C, B3GALT5, TIGD6, MMP2, IFNA8, ZNF223, SCRT1, PCDHA2, COLEC10,
EIF5A2, LNPEP, PPIAL4H, LHCGR, CFAP68, ZNF214, ANXA8L1, ADAMTS8, SLC9A2, MCOLN1, RBFOX2, CRYBA1, GRIK3, TBXA2R, NEB, P2RY10, OR1A2, FAM135A, CCR6, BTBD7, USP53, ADRB1, TEP1, STYK1, ADRA1B,
ZNF208, CD40, HHLA2, BLNK, STIP1, HTR7, PTPN21, KIAA1549L, DGKE, ITGA8, OPRD1, TLX3, MSANTD3-TMEFF1, OR2H1, CCSER2, SEPTIN4, CNGA1, POU2F3, LATS1, EPHB1, JCAD, SLFN12, MCF2L2, CDC14A, CHRNB4,
PPP1R14D, SCN11A, C5AR2, SIRPA, ZBP1, PYY, DOCK3, GABRA4, IFNA16, EPAS1, ZBTB3, CDK17, ARHGDIA, SMAGP, ZNF480, RAVER2, ACTL6B, CREM, IL1RAPL1, PROCR, SPO11, SCAPER, IFNA1, CDADC1, GUCY1A1,
TAS2R16, HCN4, CNOT4, LOC100996750, H2BC15, KHDC1L, CA7, HSPA4, STARD5, GATA2, IL5, ZBTB33, GPRC5D, CDKL1, PSMD9, ELAVL4, PCLO, ROBO3, APOL5, HOXD12, KLF11, KISS1, VN1R1, RGS20, GPR15,
PADI2, MS4A2, ZNF250, PAX4, FSHR, H2BC17, USP29, MOCS1, ZNF157, DOHH, PCDHGA11, CASS4, GSDMB, TLL1, ZNF613, FAAP20, BRWD1, PSORS1C2, MAPRE2, TMSB15C, OLFML2A, LPA, NACA2, GUCY1A2, NIPSNAP3B,
CHRM5, ZNF623, GUCY2F, SLC1A7, PITPNM3, THAP1, JOSD1, CLCN4, SUV39H2, MAGEB4, MBNL1, ZNF804A, MS4A3, GSC2, LY6G6C, INHBA, OTUD7B, TAPT1, CD44, TDP2, GEMIN8, ZMYM6, NOCT, CFAP43, NOL6,
HOXD9, GPR176, IL3, MC5R, GRIK4, AP3B2, CMA1, KLRB1, FOXE3, LRFN3, DUSP8, SPATA17, CACNA1E, ZMYM5, P2RX3, ETS1, PDHA2, MRPS18C, GNRHR, NALF1, TRAPPC6A, ZC3H12A, UBQLN3, CDH9, HES2,
HPCAL4, THSD4, KIRREL1, EPN2, ARL15, IL4, H2BC11, OR10H2, TIMP2, SRY, PPY, TMEM223, LRRK1, VIM, TNFRSF10D, WASHC5, CEP97, UTP25, ANKRD7, NPBWR2, IKZF1, KHDRBS2, MTAP, KNL1, PRDM9,
CEP15, ADTRP, GNRH1, STAT4, ARHGAP22, GABRA5, OR2J2, TEX15, TMSB10, SIX6, APLP1, EMCN, DLX4, PTCD2, PACS1, PRICKLE3, PELO, MTNR1A, RNF115, IMPG2, TREM2, DRD3, GRIK1, COL19A1, MYH4,
NYX, OPN1MW3, MYF5, ACR, TRIM49D2, SAYSD1, BRDT, NXPH4, SPICE1, FPGT-TNNI3K, PARP11, ADGRG1, PPA1, B3GALT4, CEBPZ, SOX2, TFDP3, BRINP1, PPARD, PIGU, UBE2Q1, ACVR1B, ZFYVE9, PEX5L, INSM1,
HSPB1, P2RY4, HILPDA, DLGAP4, SCN2B, ANKS1B, MCM6, CPLX3, CDY1, H2BC6, RINT1, RAPGEF4, FOXJ2, MYBL1, RADX, RAB14, PDE4D, MAG, ZNF286A, ATF3, FGF5, DOT1L, RAG2, A4GNT, RNLS,
GCM2, HOXD11, ABCA12, ATXN3L

Decreased expression (245):
RPS4Y1, ETFB, TCTN1, CD320, PYCR1, SKIC2, PCCB, B4GAT1, NT5DC2, ABCB6, PGM1, IDH1, ZDHHC6, GALE, PLOD3, CNDP2, USP6NL, ACAA1, LRPAP1, TIMM9, NNT, PPP2R3C, GAA, PLEKHJ1, SCCPDH,
ARFIP2, NIPSNAP1, INTS3, MLEC, CEBPA, AKR7A2, C2CD5, ASAH1, PHGDH, STUB1, C5, TM9SF2, LBR, PSME1, PSRC1, GLOD4, FIS1, BLMH, GTPBP8, PAFAH1B3, LDHD, SLC2A6, PECR, FDFT1, PSMG1,
SACM1L, PLCB3, SOAT2, ST6GALNAC2, NISCH, ZMIZ1, SLC5A6, TLCD3A, DCXR, SLC7A5, G3BP1, TBC1D16, CHMP4B, HDAC1, ASPSCR1, PIK3R4, SUV39H1, TATDN2, GFUS, IARS2, THAP11, MTA1, BNIP3L, MAPK13, PCYT2,
PYGL, PLS1, MYLK, DDX3Y, MRPL12, STK25, SEC61A1, TESC, PEPD, ALDH1A1, PIPOX, TSPAN4, HAT1, SLC35B1, STAMBP, TM9SF3, BCL7B, CNPY2, TMEM135, PRCP, ANXA7, CDK4, HYOU1, STAT1, EIF4EBP1,
SLC27A5, ANAPC15, PROS1, PLOD1, AKAP8, TNFRSF14, ABCF3, RDH11, CPVL, AARS1, DAG1, SLC25A13, GMPPA, TARBP2, CCNA2, IQGAP2, COG4, CST3, CHPT1, TRAPPC3, AXIN1, FBXO7, LYZ, AMDHD2, SLC37A4,
BST2, GMDS, HMGCS1, APOM, HSD17B11, CGRRF1, SASH3, DECR1, RRAGA, AFG3L2, TWF2, MBNL3, PCK2, YTHDF3, HEATR3, ALG6, LAGE3, CRYL1, BNIP3, TCFL5, CCS, APOA2, IFRD2, GAMT, SLC38A10,
ENOPH1, EMID1, DNMT3B, TBC1D3G, PLA2G15, NME4, LOC112694756, THAP12, ERO1A, SULT1A2, CENPX, GTPBP6, CRTAP, TPCN1, MAP3K4, NLRP2B, IFITM2, PUF60, UBP1, ZNF76, PIP4K2B, RBM14-RBM4, DHRS4, GRWD1, SCAND1,
QPRT, CA5A, AGMAT, AHSG, ZDHHC18, RBM15B, METTL9, ERBB3, ZBED1, KCNQ1, MED28, PHKB, SLC1A4, PCBD1, RSU1, NUCB2, SLC67A1, RPIA, FKBP3, MAN2B2, SAMM50, TMED1, CASC3, RFC2, GET1,
CHEK2, LRIG1, ARGLU1, ASCC3, SIAH2, TBC1D10C, GCDH, SORD, FGFR4, HPD, SULT2B1, DNAJC10, TXLNA, TOP2A, POLDIP2, ASGR1, ELAVL1, TMPRSS11E, LPGAT1, TRIM44, RABAC1, SELENOF, KDM5D, LYRM1, SYNGR3,
RPS6KC1, SNX11, KDELR2, AGL, FBXL4, BDH1, LAMP2, PIGH, ITIH2, HACD2, ARFGAP2, DBF4, ATP6V0E2, NEK4, DHCR24, KIAA0232, IMPA2, ERBB2, PNKP, CD151

Set: CRCGN014_HEPG2_24H:F17
thiram 39.6 um perturbation at 24 h in HEPG2 (Carcinogenome)
